# Cytarabine-23 mg/kg in Saline-Rat-Spleen-0.25d

Organism: Rattus norvegicus
Source: Enrichr library DrugMatrix
Set type: genes differentially expressed in rat or human cells and tissues after a compound
Resource: https://ntp.niehs.nih.gov/drugmatrix/

Up-regulated or higher (344):
Mau2, Asns, RT1-Da, Ndufb10, Hck, Stk38, Acta2, Itm2c, Tfrc, Atp5mc3, Vcam1, Ccdc47, Pop5, Sh3bgrl3, Il16, Ppp1ca, Sub1, Pacc1, Pccb, Vsir, Sike1, Fads1, Rps6, Cotl1, Tmem14c,
Prc1, Ppp1r18, Hnrnpf, Rpp14, Mrps23, Hnrnpa1, Ttyh3, Coa5, Ctbp1, Dock8, Gabarap, Mpc1, Acyp1, Prdx2, Loxl1, Ywhah, Arhgdib, Atp5pb, Tsc22d4, Mknk1, Ly86, Cdr2, Anp32e, Rack1, Rnasek,
Eva1b, Hk1, Rnh1, Lcp1, H2ax, Lsm14a, Btg2, Nisch, Cpb1, Lgals3bp, Sdcbp, Hopx, Usp7, Mrpl9, Rab8b, Amy2-ps2, Rere, Sec22b, Dstn, Mapre1, Cd36, Ccna2, Evi2a, Btf3, LOC498277,
Cmpk1, Cdh1, Bin1, LOC100910973, Myo9b, Kat5, St3gal5, Cd53, Psma1, Tagln, Wdr1, Tubb4b, Cox7a2l, Stk10, Hmgb2, Ptpn18, Znrf1, Prph, Rab11b, Slc16a1, Gypc, Cxcl10, Serp1, Snrpel1, Prg2,
Atp1b1, Copa, Apeh, Comt, Gars1, P4hb, Pnrc2, Ctrl, Cops9, S100a9, Rpl10, Bcas2, Hadhb, Sdhb, Maf, Mthfd2, Trim5, Rps10, Fam89b, Alb, Ggh, Ndufb8, Ctsz, Cd37, Gdi2,
Ca2, Gbp2, Zfp36l2, Fth1, Ctse, Atp5f1c, Eif3g, Cd48, Cs, Maf1, Vim, Psmb7, Anapc5, Cp, Lyl1, Zfx, Rpl10a, Tspan3, Srsf5, Ldha, Rpl12, Atp1b3, Cnppd1, Urah, Psma6,
Urod, Pnpla2, Nubp1, C17h6orf62-ps1, Inpp5d, Ctla2a, Acadvl, Rpl29, Pmm2, Rps15, C1qb, Tmed10, Fcgr3a, RT1-DMb, Myo1g, Tbca, Sertad2, Cd63, Bcap31, Sit1, Gusb, Cdc25b, Rfwd3, Trir, Rad23b,
Tln1, Ninj1, Gp2, Minpp1, Nr1h3, Ppp1cc, Hp1bp3, Pias1, Col4a1, Alox15, Gadd45a, RGD1561181, Isy1, Arf5, Ppm1a, Lyz2, Psma5, Rab29, Cpa1, Sypl1, Plac8, Atp2b1, Ubqln1, Ndufs7, Nap1l4,
Fhl1, Cope, Diaph1, Il2rg, Rnf130, Canx, Mki67, Pdia3, Hemgn, Snx3, Acp5, Septin1, Rps17, Use1, Kifc1, Pgls, Clps, Atp5f1d, Ypel3, Pnp, Snw1, Lbr, Eef2, Ppp2r1b, Pip4k2a,
Lrpap1, Serpina3c, Peli1, Tpm2, Lck, Apoc1, Atp5mc2, Ets1, Cavin1, Cfl1, Slc3a2, Pnrc1, Rab11a, Slc25a3, Fermt3, Csrp1, Snx5, Ppp2cb, Ctss, Hp, Cyp2e1, Eif5, Cnot8, Dazap1, Cxxc5,
Cnpy3, Bckdk, Aldh3a2, Tubb5, Pttg1ip, Ypel4, C1qc, LOC641523, Tmbim6, S100a4, Sparc, Hmox1, Cnn2, Rbbp7, ELA2, Tuba1b, Fcna, Abcb10, Thada, Npm1, Babam2, Hsd3b7, Acsl4, Srgn, Emb,
Fech, Nop53, Zbtb7a, Cybc1, Akr1a1, Tmed2, Pgk1, Fgl2, Pla2g1b, LOC366772, Cxcl12, Calm2, Anxa1, Selenow, Rpp30, Arfgef1, Atp5mc1, Cela1, Pfdn5, Unc93b1, Ltap1, Rpsa, Rhoa, Stip1, Slc15a3,
Psma4, Uhrf2, Alas2, Gpsm2, Eln, Zg16, Hspa5, Map3k12, Ak3, Limd2, Anapc11, Rpl32, Rassf5, Mxd4, C1qa, Cltc, LOC120102456, Cd74, Mylk2, Selenof, Sycn, Ldhal1, Selenop, Zfp410, Gngt2,
Ahcy, Ube2b, Sec11a, Dhrs11, Cd40, Gc, Cox14, Pfdn1, Fcmr, Creld2, Msl2, Cblb, Tpm4, Dnase1l3, Cenpt, Tagln2, Nxt1, Arl6ip5, Myh9

Down-regulated or lower (256):
Abhd8, Abtb2, Acox3, Actl6a, Adamtsl4, Adora3, Adra1b, Aif1, Akap4, Alpk3, Anapc2, ARD1, Asic3, Asxl1, Baat, Banf1, Baz1b, Bnip3l, Bpgm, C1qbp, C9h2orf69, Cad, Capn15, Capn9, Ccl6,
Ccng1, Cep85, Cert1, Chst10, Cib1, Cipc, Ckap5, Clk4, Clybl, Cndp1, Cops4, Coq7, Creg1, Crmp1, Cxcl11, Cxhxorf38, Cyb561a3, Cyp1a1, Cyp1b1, Dapk1, Ddx24, Ddx50, Dennd4b, Dhrs1, Drosha,
Dusp2, Efnb3, Eif3h, Eif4g2, Exoc3l4, Faap24, Fam98a, Farsb, Fbh1, Fbxw11, Fcf1, Fcgrt, Fem1b, Flna, Foxa3, Fundc1, Gata1, Gatad2b, Gda, Ghdc, Gldc, Glod5, Glul, Gmfg, Gnb1,
Golga4, Gorasp1, Gpha2, Gpx3, Gripap1, Gsr, Gsta2, Gstt3, Hal, Hmga2, Hmgn1, Hnrnpm, Hrg, Hrk, Hspa8, Ibsp, Inhbe, Inpp5b, Irf7, Isca2, Ivns1abp, Jchain, Jun, Katnbl1, Kcna2,
Kel, Khk, Kmt2b, Kti12, Lage3, Lamtor2, Leng9, LOC100912041, Lrba, Mag, Map2k5, Map4k2, Map4k3, Marchf6, Marf1, Mbd3, Mdfic, Med1, Med17, Mfge8, Mgat3, Mgp, Mmp2, Mpp1, Mrpl17,
Mrps35, Mrps5, Mta2, Mthfd1l, Mtrf1l, Mtus1, Muc17, Myo9a, Ndufa3, Nedd8, Nlgn2, Npc2, Nptxr, Numb, Orm1, Osbpl9, Otud4, Pabir1, Paics, Papss1, Pcf11, Pcmtd2, Pcna, Pcsk7, Pecr,
Pgap6, Pik3cd, Pilrb2l2, Pip5k1c, Pkd2, Pklr, Pld2, Plin3, Pmvk, Pola2, Popdc2, Ppa1, Ppm1f, Ppp2r5c, Ppp4r3a, Prelid1, Prf1, Prps1, Prpsap2, Psmd11, Psmd2, Ptcd3, Ptgds, Ptpa, Ptpn6,
Ptpn7, Rai14, Ran, Rapsn, Rfc1, RGD1563521, Rmdn3, Rnps1, Rpl21, Rpl6, Rps20, Rps3a, Rps8, Rrp7a, Rsad2, S100b, Sae1, Sars1, Scn4a, Sec31a, Septin5, Serbp1, Serpina3m, Serpini2, Sert1,
Setd1a, Sf3b2, Sfpq, Sh2b1, Shmt2, Skap2, Slc20a2, Slc40a1, Slc6a18, Slc7a1, Slc7a12, Slk, Slpi, Smad5, Smco4, Sms, Sp110, Spon2, Sptbn1, Src, Sstr2, Stt3b, Stx1b, Tacr1, Taldo1,
Tap1, Tardbp, Tcp1, Thpol1, Timm13, Tjap1, Tle5, Tmcc2, Tmed9, Tmpo, Tnf, Tnfsf12, Tpt1, Trappc10, Trappc2, Trnt1, Ttc1, Txnip, Ube2r2, Uqcrh, Usp18, Usp2, Vamp4, Vdr, Vegfa,
Vipr1, Vps51, Vps72, Wbp2, Xpo7, Zranb3
